Organism: Homo sapiens
Source: Harmonizome dataset Tahoe Therapeutics Tahoe 100M Perturbation Atlas
Set type: drug perturbation
Association: gene-drug perturbation associations by differential expression of gene following drug perturbation
Measurement: gene expression by RNA-seq

Increased expression (100):
EGFR, FAM13A, PTPRM, ASPH, MYH9, NGLY1, CAMTA1, FNIP1, KCNMA1, SOD2, FNDC3B, LAMC2, ANKRD10, VOPP1, ADAM17, UBA6, PCBP2, DSPP, HERC4, AKAP13, SLTM, LMO7, ARRDC3, MSN, GCLC,
TOP1, HNRNPU, PPP6R3, KMT2E, PTMA, SMG1, THSD4, PTPRJ, TBC1D22A, HIVEP2, ATP13A3, FHIP1A, PDE4D, MARK3, PUM2, HSP90AB1, RBPJ, RNF145, MACF1, GSK3B, DOCK5, SLMAP, KTN1, UVRAG, ROBO1,
BIRC3, GRB10, RASA2, PTEN, GPC6, SRRM2, EEF1A1, ARHGEF12, BIRC6, SQSTM1, SEPTIN2, ITCH, SPAG9, KDM2A, KCMF1, USP9X, CAB39, NFAT5, GIGYF2, ADAM9, YEATS2, ZNF292, TPD52, SMAD3, RICTOR,
HELZ, PTPN12, ANKRD11, PGK1, ANKRD12, CTNND1, RBM26, GBE1, ANO6, MED13L, NCKAP1, DDX17, USP34, BRWD1, MATR3, PHC3, KANSL1, RPS6KA3, KDM6A, TNIP1, SPIRE1, ZFC3H1, OGA, KIAA1217, PPP1R15B

Decreased expression (100):
GAPDH, MT2A, TMSB10, TPT1, FTL, EGR1, RPLP1, RPL35A, SEC61G, FTH1, MT1X, S100A10, RPS24, ACTG1, IER3, PKM, RPS8, HSPA5, RPS25, RPL34, ERO1A, LOC112694756, HSP90B1, H1-0, RPL8,
BLZF1, RPL31, RPS29, CALM1, CXCL8, EMP1, RPL12, RPL19, CD55, EIF1, COXFA4L3, RPS23, PHLDA1, RPS21, RPS3, TXNRD1, CST3, MYL12A, RPS19, FUS, S100A9, HLA-B, SLC38A1, RPL23, HDLBP,
S100A11, MKNK2, GRAMD1B, S100P, NDRG1, RPL37A, VDAC1, MORF4L2, STC1, SPDYA, KDM3A, RPLP2, RACK1, LDHA, ARL6IP1, PPIB, NABP1, RPL11, GUK1, RPL30, BTG1, AREG, ARIH1, RPS11, CIB1,
RPS13, RPS15, RPL38, INTS6, GM2A, SLC38A2, RPL28, PNRC1, RPS14, RPL36, ARF1, ATF4, RPS16, RPS6, CSTB, DDX5, TPI1, GPRC5A, AGR2, RPS27, RPL32, HMGA1, ABL2, RPLP0, SLC7A11

Gene list: Plicamycin_NCI-H1573
Plicamycin perturbation in NCI-H1573 cell line (Tahoe Therapeutics)
